# CPC006 PC3 6H-BRD-K94325918-10.0

Organism: Homo sapiens
Source: Enrichr library LINCS L1000 Chem Pert
Set type: genes differentially expressed after treatment with a drug or compound
Resource: https://clue.io/

Up-regulated or higher (95):
- AAK1 (AP2 associated kinase 1)
- ADAM22 (ADAM metallopeptidase domain 22)
- ADH5 (alcohol dehydrogenase 5 (class III), chi polypeptide)
- AGBL5 (AGBL carboxypeptidase 5)
- AKAP8 (A-kinase anchoring protein 8)
- ALDOB (aldolase, fructose-bisphosphate B)
- ANKRD36BP2 (ankyrin repeat domain 36B pseudogene 2)
- ANP32A (acidic nuclear phosphoprotein 32 family member A)
- AP2S1 (adaptor related protein complex 2 subunit sigma 1)
- APOE (apolipoprotein E)
- APOO (apolipoprotein O)
- ARCN1 (archain 1 coat protein complex I subunit delta)
- ARG2 (arginase 2)
- ARHGEF3 (Rho guanine nucleotide exchange factor 3)
- AURKB (aurora kinase B)
- AZGP1P1 (AZGP1 pseudogene 1)
- BAHD1 (bromo adjacent homology domain containing 1)
- BBS4 (Bardet-Biedl syndrome 4)
- BCAN (brevican)
- BNC2 (basonuclin zinc finger protein 2)
- BSPRY (B-box and SPRY domain containing)
- C5 (complement C5)
- CALD1 (caldesmon 1)
- CALM3 (calmodulin 3)
- CAPRIN1 (cell cycle associated protein 1)
- CASKIN2 (CASK interacting protein 2)
- CASP1 (caspase 1)
- CASP10 (caspase 10)
- CCL25 (C-C motif chemokine ligand 25)
- CCND3 (cyclin D3)
- CD180 (CD180 molecule)
- CD93 (CD93 molecule)
- CDC45 (cell division cycle 45)
- CETN1 (centrin 1)
- CHD3 (chromodomain helicase DNA binding protein 3)
- CLEC16A (C-type lectin domain containing 16A)
- CLN3 (CLN3 lysosomal/endosomal transmembrane protein, battenin)
- CNTN1 (contactin 1)
- COPS7A (COP9 signalosome subunit 7A)
- CORIN (corin, serine peptidase)
- CPSF6 (cleavage and polyadenylation specific factor 6)
- DAG1 (dystroglycan 1)
- DBH (dopamine beta-hydroxylase)
- DHTKD1 (dehydrogenase E1 and transketolase domain containing 1)
- DICER1 (dicer 1, ribonuclease III)
- DMAC2L (distal membrane arm assembly component 2 like)
- DNAH17 (dynein axonemal heavy chain 17)
- DNAH3 (dynein axonemal heavy chain 3)
- DNAI2 (dynein axonemal intermediate chain 2)
- DNTTIP2 (deoxynucleotidyltransferase terminal interacting protein 2)
- DPM2 (dolichyl-phosphate mannosyltransferase subunit 2, regulatory)
- DPYSL3 (dihydropyrimidinase like 3)
- EGFR (epidermal growth factor receptor)
- ENTREP3 (endosomal transmembrane epsin interactor 3)
- ERLIN1 (ER lipid raft associated 1)
- EVL (Enah/Vasp-like)
- FBXO9 (F-box protein 9)
- GCFC2 (GC-rich sequence DNA-binding factor 2)
- GNG11 (G protein subunit gamma 11)
- GPR107 (G protein-coupled receptor 107)
- GRIK1 (glutamate ionotropic receptor kainate type subunit 1)
- HADHA (hydroxyacyl-CoA dehydrogenase trifunctional multienzyme complex subunit alpha)
- HEBP1 (heme binding protein 1)
- HEG1 (heart development protein with EGF like domains 1)
- HELLS (helicase, lymphoid specific)
- HELZ (helicase with zinc finger)
- HEMK1 (HemK methyltransferase 1, mitochondrial release factors N(5)-glutamine)
- HERC4 (HECT and RLD domain containing E3 ubiquitin protein ligase 4)
- HLTF (helicase like transcription factor)
- HNF4G (hepatocyte nuclear factor 4 gamma)
- HSD17B11 (hydroxysteroid 17-beta dehydrogenase 11)
- KCNJ12 (potassium inwardly rectifying channel subfamily J member 12)
- KLHL21 (kelch like family member 21)
- LOXL1 (lysyl oxidase like 1)
- LYRM1 (LYR motif containing 1)
- MAGEB2 (MAGE family member B2)
- MAP3K7 (mitogen-activated protein kinase kinase kinase 7)
- MCM3 (minichromosome maintenance complex component 3)
- MELK (maternal embryonic leucine zipper kinase)
- MNAT1 (MNAT1 component of CDK activating kinase)
- NPC1 (NPC intracellular cholesterol transporter 1)
- NREP (neuronal regeneration related protein)
- NRL (neural retina leucine zipper)
- POLD4 (DNA polymerase delta 4, accessory subunit)
- PSMF1 (proteasome inhibitor subunit 1)
- PTK2B (protein tyrosine kinase 2 beta)
- PWP1 (PWP1 homolog, endonuclein)
- RAD51C (RAD51 paralog C)
- S100A13 (S100 calcium binding protein A13)
- SLC27A3 (solute carrier family 27 member 3)
- TKFC (triokinase and FMN cyclase)
- TMEM267 (transmembrane protein 267)
- TMEM97 (transmembrane protein 97)
- UBE2C (ubiquitin conjugating enzyme E2 C)
- ZBTB3 (zinc finger and BTB domain containing 3)

Down-regulated or lower (46):
ABCF2 AKAP13 ALG12 ANAPC5 ANGPTL4 ANK1 AOX1 ASF1A ATP6V1D B4GALT7 BAHCC1 BEX4 CALCRL CAPN9 CCHCR1 CD164 CD300A CNOT7 COPE COPZ1 CYP2A7P1 CYP2D6 DCP1A DPY19L2P2 ETF1
EYA2 FAM120A FGA H2BC8 IDUA ITM2B KNOP1 LARP1 MTERF3 NMRK1 NR4A2 NUDT2 OR10J1 PPP2R5D PTMA QTGAL RAP1GAP RUVBL1 SMNDC1 ZNF787 ZNHIT3
